Organism: Homo sapiens
Source: Enrichr library Disease Perturbations from GEO
Set type: genes differentially expressed in disease samples or models against controls
Resource: http://www.ncbi.nlm.nih.gov/geo/

Up-regulated or higher (277):
GZMK, FABP4, SIRAL2, VCAM1, CCR5, IFI44L, CTHRC1, CD1C, CTSZ, CPA3, EIF1AY, KDM5D, XAF1, NNT-AS1, RGS5, SCG5, RTP4, DNASE2B, LOC153684, PLD5, NAPEPLD, LRRC17, MSH2, MCEMP1, SULF1,
CD101, THY1, CCDC170, MEOX1, SCUBE2, SLC18A2, CXCL9, LOC285628, IL33, CCND1, LOC643733, KLHL13, FCGR1CP, UBD, TMEM255A, CDH3, MARCO, MGP, IGFBP4, CCNB1, ACE, ITGA2, GAPDHP62, PSD3, FGG,
OVOS2P, FRZB, CD52, HPGDS, GLIPR2, PPBP, FCER1A, CXCL10, LTA4H, ALOX15, TAF13, APOBEC3B, KANK4, CXCL12, TRMT13, PRSS35, KIF20A, COL8A2, SPATC1L, TREM2, NREP, DIRAS3, ZNF404, KCNJ5-AS1, CX3CR1,
CNTN3, HLA-DQA1, LOC100506501, FNDC1, COL1A1, ZBED8, LOC100507455, PTGDS, LINC01094, SLFN13, CRIP1, DMBT1, VSIG1, SHISA2, LGALS2, LGALS3BP, PTCHD1, GCHFR, FMO3, CCL5, NTM, ITGB6, ALDH1A3, DPP4, NR1H3,
COXFA4L3, KIF28P, FBP1, PRSS1, TM7SF3, ADA2, LOC100133583, TNNI2, NAPSB, ADTRP, GGH, SUCNR1, CCL18, ST6GALNAC1, ENTREP1, ERP27, OGN, IL13RA2, RPS4Y1, RAB7B, COL1A2, FFAR4, EVL, CXCL14, CEP55,
FLJ35700, SLC47A1, UPK3B, CHIT1, RTN1, C8B, PVALB, LINC00537, IGFBP2, MS4A1, SFRP2, IL32, ROBO2, MUC16, MMP1, CXCL13, ZMAT3, IGDCC4, TMEM190, CDCA7, USP9Y, TRBC1, AQP3, CTSD, KCNN4,
GPR87, S100A2, COL10A1, LINC00996, RASGRP1, TSPAN11, HLA-DMA, CBLN4, HS6ST2, KRT17, LOC100132741, MDK, DNM3OS, PNMA8A, GPC5, IGHV3-23, SLC40A1, CRTAM, CLDN1, GABBR2, SERPIND1, CYP2F1, FCGR1BP, SLITRK6, CTSE,
MMP7, GJB2, TXLNGY, KRT15, LRRN1, APOC1, GIMAP2, COL3A1, ADGRG7, CXCL11, TLR7, HLA-DQB2, CCL19, DDIAS, TMEM178A, RGS13, IL2RG, SLC38A6, TPPP3, NDNF, ANO5, PRSS12, ARNT2, TOP6BL, SCN4B,
COL15A1, GRB14, FAM162B, LY75, FAM81B, MFAP2, ZSCAN26, MS4A2, FDCSP, STEAP3, ROBO1, CD68, IGFBPL1, CAPN8, ITLN1, SLC28A3, ACP5, APLNR, FMO1, MIR155HG, IGFL2, NDC80, PLPPR4, ENC1, C1orf54,
LOC100505608, CLDN2, DCSTAMP, LOC730101, GZMA, RNF157-AS1, CPLX1, UGT1A10, MS4A14, LOC100131564, IFIT1, MSLN, EPHX1, EGFEM1P, TNFSF15, RYR1, BPIFB1, CRACR2B, COL6A6, ZNF260, SYTL1, TIMD4, HTR2B, DAPK1-IT1, HOXC6,
ASPN, KRT5, SPP1, CD24, ENPP5, PRSS2, FREM3, PTGFRN, ADAMTSL4, POSTN, C12orf75, PNPLA6, GGTA1P, LOC284837, PRMT6, HBA1, BCHE, COMP, MMP12, MSMB, ITGBL1, CCDC80, ARHGEF10L, OAS1, HLA-DRB4,
OLR1, CXCL5

Down-regulated or lower (323):
SLC7A11, PHACTR3, NR4A3, DCXR, TSIX, RASD1, GLT1D1, BHLHE40, ACAT2, NNMT, ARG2, LOC100510692, DENND3, IL6, GPM6B, C11orf96, PTX3, CLDN5, ERRFI1, PPP1R14A, FOS, PIGA, MT1H, LRRN4, KLF2,
TACC2, MATN3, BPIFA1, ST6GALNAC3, TLR2, ISG20, FFAR2, MMP9, ACSL1, VSIR, NLRP3, CSF3R, AOX1, PPP1R15A, PIR, SCN7A, SAA2, KLF9, IL18RAP, CTH, MT1E, GCH1, SELE, P2RY1, SLC16A10,
FKBP5, CYP4Z1, DEFA3, CD163, TNFAIP6, JUNB, SELL, HSPA2, CXCR4, LOC100505584, MAMLD1, EGR3, MIR22HG, CEMIP2, AASS, TSC22D3, GFPT2, DGAT2, SGK1, CD177, SPOCK1, PROK2, SOX17, HSPA1B, PSAT1,
RND1, CD274, CHSY1, NR4A1, FOXF1, TAMALIN, IP6K3, CRISP3, PGC, RND3, CXCL8, MXD1, CMTM2, SLC2A3, GALNT15, CRYAB, MAOA, EDNRB, SPTSSA, ITPKC, GPIHBP1, ID1, TMEM71, CYP4F3, LOC100506699,
BTNL9, SIK1, S1PR1, RGS2, SLC19A2, IFRD1, ANGPTL1, FOSB, CA4, ETS2, PTGS2, RNASE2, NAMPT, JUN, MT1F, H19, PMAIP1, KLF10, VNN1, SYTL5, MCL1, LINC00472, SDR16C5, FIBIN, SOCS3,
RPS16P5, CHRDL1, PEBP4, PER1, ORM2, SLC25A25, SAMSN1, NFKBIA, CCL2, MGAM, PRR16, CD69, CDH13, AGTR1, ZBTB16, CCK, MYC, TNFRSF11B, CEBPD, IER3, SLC25A37, NR4A2, BABAM2-AS1, PKHD1L1, TIMP3,
AZGP1, NFE2, OLFM4, FGL1, MAFF, FCAR, IFNGR1, PFKFB3, LOC100288985, ADGRG3, CYTIP, ARC, PELI1, GNMT, APOLD1, EMP1, SIGLEC12, VGLL3, IER2, MT1X, ARG1, CCN1, DUOXA1, ADORA3, STARD13-AS,
SOCS2, CLEC2B, LOC100505729, SULT1B1, OLAH, CXCL2, PDK4, VEGFD, DUSP1, RGPD2, INSIG1, PTPRG, TIMP4, CXCR2, LAMA2, PLA2G1B, CHI3L2, IL1R1, ZNF331, ADAMTS8, ADIPOR2, CLEC4D, ALKAL2, RGS1, NFIL3,
S100A12, CCNL1, S100A9, SLC2A14, DEPP1, CCL20, BNIP3, KLF4, APOBEC3A, MT1HL1, PI3, FAM177A1, HAL, LRRC32, CBS, NFKBIZ, GRP, BCL6, NUDT16, IRAK3, VIPR1, CDC42EP2, CAVIN2, F3, ADM,
SERPINA3, LOC100127886, SMAP2, MT1M, CAB39L, FAM107A, MFAP5, S100P, MAP2, SRPX, EGR1, FCN3, DDIT4, PDE4B, TOX2, BTNL8, SIGLEC10, MT2A, S100A8, RPGR, MT-ND6, RPS6KA2, DEFA4, ACADL, RIPOR2,
CSRNP1, SLCO4A1, ZNF385B, IL1R2, AKAP12, NPTX2, GPAT3, CREM, SERPINF2, DUSP5, ADAMTS1, FLRT3, CFP, PIK3R3, THBS1, ENPEP, ATP13A4-AS1, LOC100289049, CRISPLD2, SOD2, ITPRIP, TENT5B, LYVE1, KLF6, FPR2,
MMP8, STC1, TIPARP, SPARCL1, SEC14L1, SLC16A6, FMO5, TOP1, SLC38A2, CCN5, ZFP36, TGFBR3, THBD, STC2, AFF3, H2BC8, HIF3A, CCN2, ITGA10, SMIM3, GRIA1, CLEC4E, IL18R1, RGL4, IRS2,
FOSL2, FPR1, TNFAIP3, CDA, TMTC1, ZC3H12A, SERPINE1, IL33R, MAP3K8, GPR183, RNF182, BMX, ATF3, LSS, XIST, GADD45B, PDE4D, TFPI, GPX3, SERTM1, CH25H, ORM1, VNN2

Gene set: idiopathic pulmonary fibrosis DOID-0050156 human GSE24206 sample 871
Study: GSE24206
